Organism: Homo sapiens
Source: KnockTF
Method: differential expression after knockdown or knockout of a transcription factor or cofactor; direction is not given

Most changed genes, in the source's order (500):
PPEF1 RNF112 PSORS1C1 LILRB3 PDE8B MUC12 EFCAB10 KCNH3 SELL TCAM1P TRIM55 POU3F1 ANKRD53 CD27 PPP1R1A FBN2 CC2D2B GHRL CCNB3 RASGRP3 ANKK1 SLC16A12 ZP1 PARVB PLA2G2A
SLC10A4 BAALC CALB2 SLC36A2 ZNF423 GFAP TGM5 EGF CGB7 CLEC2L TULP2 POU2F2 MYH7 PHEX BACH2 SHROOM4 OR2A20P CECR7 CSMD3 MAFB MMP25 ATP8B5P ARC ANKRD37 IFI44L
IYD CYP1A2 ENAM ZCCHC18 ADAMTS7 ZFHX4 ESRP1 VIPR1 WIPF3 PLVAP NAV1 GABRA2 ACMSD BMP6 GOLGA7B GRM2 TANC2 BFSP1 PRSS22 COL21A1 LRRC70 SPEF1 LILRA4 PLP1 C9orf57
MYOF COL28A1 CD101 PDE5A LRRK1 PFKFB3 GDNF MRAP IZUMO1 JPH2 GABRR3 PCDHB3 TREM2 CYP39A1 SNCG GJA9 BHLHE40 NPPB DUOX2 CNTN4 TC2N FLJ13224 LAMA2 TEX15 NTS
HIC1 HEY1 WNT6 MMP23B GLYATL1 MMP2 OPRK1 TREM1 CCDC62 ATP8A2 CELA3B PCDHGA8 GREM2 MIA GALNT7 SLC37A1 KEL KIF25 ANKRD55 NXF4 WFIKKN2 COX4I2 NPB EYS MMP1
ARSI PODNL1 LCE1E TUBA4B MYL7 SMTNL2 RIMS4 TMEM156 RIPPLY1 ACTG2 PEAR1 PAX6 ACR AHNAK2 CD33 GCNT1 NEK5 LEF1 TMSB4Y DLEC1 CNTN1 PAPLN MAPK10 GABRR2 BMP2
OVOL2 RFTN1 TMOD1 NTN5 SLC6A3 KAAG1 PNLDC1 BANK1 FGD5 CSPG4 GLIS1 NXPH4 SELENOV GPR20 LOC284632 LILRA2 CCL5 GAS6 ITGA5 CTSE POPDC2 WNT10B SIGLEC14 EMP3 RBFOX1
B3GNT4 ZNF418 MAGEA8 CAMK2B AGPAT4 IL33R SLIT2 CCDC116 PDCD1 OAS2 MMP7 SLC13A4 FAM66C KRT80 SCGN L1CAM TCF24 NFE2 MCF2 ARAP3 BCL2L10 PSD2 TPPP USH1G DOCK8-AS1
WT1 CEACAM22P H2BC7 LEMD1 CYP4A11 ACOT6 CYB5R2 NGFR RND3 ENKUR PAGE1 BIK SERPINE1 COL9A1 DPYSL3 RFPL2 ANXA1 CEP170P1 FSTL5 P2RY6 LINC02875 INSC KRT39 SRRM5 LOC100289473
PTAFR CTXN1 MCUB STRA8 HS6ST2 LRFN4 HSPA2 SLC12A3 PSORS1C3 MECOM GLI1 REG4 OR6B1 SBK2 CD44 S100A2 GPR153 SLC22A13 SERINC4 SPATA12 SETD7 TMC8 LTC4S ADH1C LOC613038
CASP1 TMEM132B GLRB KCNK7 MRAP2 CNGA1 H4C4 ADAMTS16 CARD16 GOLM1 RHOJ FANCD2 SH2D3C TRIM9 ATRNL1 OR2B6 FCRLA HTR2B CDH24 SLC22A8 COLEC12 SLC45A1 DENND2D FOLR2 CTRB2
RNF150 C11orf96 LAMB3 CYS1 FAM95B1 EID3 MUSTN1 HLX MYBPC1 SPINK1 B3GNT7 MAPK11 TPBG GCNT3 ABLIM2 NDRG4 AMH DNAAF11 MSN HOXC10 PRF1 EEF1A2 FXYD1 IFI27 NRN1
ADAMTSL3 KIF1A TIE1 RASSF2 GIP LIMS3 ABCA4 EGFL7 TMPRSS2 TNFRSF9 ENTPD1 HTR3B ADCY5 VWA3A DNM3 FANK1 RIMBP3 KRT20 ARRDC4 THBS2 ODAD1 NEURL1B XG NPL PTGER1
H1-4 APLP1 DDX60 FOSB RGPD1 HAVCR2 SRPK3 SERPINA3 TLR1 TLX1 RBPMS2 SLC43A3 CYP46A1 TACR2 HOXC13 ABCA12 FGD2 PTPRO RAB6B OTOA BATF NCF1C CCDC144A ALOX15B HUS1B
SYCP2 WNT11 NICOL1 TUBA1A EGLN3 AQP10 CLCF1 VCAN FGF13 PLPPR3 NRXN2 CHRNA4 CAPN9 KCTD19 ZSCAN4 FAM13A ADAMTSL5 TGFB1I1 TNFSF13B TSPAN11 COL10A1 BLK MATN1 GP2 RSPH10B2
CRABP2 CCDC74A CCND2 RPSAP52 RFPL4A RBP1 LCA5L ARHGAP30 CLDN23 KRTAP5-9 OR52N4 PPFIA4 COL17A1 DGKH KCNC1 DSC3 TRPM8 RBMS3 CCDC8 FAM89A CHST6 PCDHA8 KRTAP5-6 ESPNP SPP1
DKK1 TUSC3 GJB2 GALR3 RGS11 KCNF1 SLC17A8 NKD2 CFHR2 C8orf58 CITED2 APC2 TPPP3 BICDL2 ANKDD1A TDRD12 C6orf132 ISM2 PGC KANK3 GMFG GREB1L LETM2 TTYH1 ABCA10
COL1A1 ELMO1 TRPM6 SLC17A3 VGF GPR161 TSPAN5 IL12A EFNA3 ZMYND12 LPAL2 GPX2 TTC9 EMILIN3 CYP7A1 LRRN4 IL15RA WLS ZNF114 ACTL6B GNAO1 ADAMTS14 MYH15 CFAP157 FGF19
KLK2 GRID1 IGSF5 CCDC148 SLCO2A1 GATA6 TMEM160 UGT2B15 VANGL2 ZNF860 TRIM31 PPP2R3A G0S2 NUAK2 SLC26A5 UGT2A1 LRRC26 TNFRSF21 ANGPTL3 KREMEN2 TRIM34 GNG12 KRT15 TMPRSS5 TSPO
TYRP1 NXF3 TAC3 CD207 DKK3 KRT7 SLC6A13 SBK1 TIPE3 ARL4A GUCY2C MLNR ZFYVE28 TAS2R19 SOCS3 UST USP44 PLA1A KIF26B TRANK1 RTN4RL2 ANGPTL4 ANGPTL2 STC1 RANBP3L

Perturbed factor: MECP2 (DataSet_04_033)
